CPC007 VCAP 6H-mls-0390826-10.0
Homo sapiens, Enrichr library LINCS L1000 Chem Pert

Set type: genes differentially expressed after treatment with a drug or compound
Resource: https://clue.io/

Up-regulated or higher (24):
- GAPDH (glyceraldehyde-3-phosphate dehydrogenase)
- NRG1 (neuregulin 1)
- MVB12B (multivesicular body subunit 12B)
- RGS9 (regulator of G protein signaling 9)
- PKLR (pyruvate kinase L/R)
- CRK (CRK proto-oncogene, adaptor protein)
- WNT7A (Wnt family member 7A)
- PWP1 (PWP1 homolog, endonuclein)
- CFAP68 (cilia and flagella associated protein 68)
- SFRP1 (secreted frizzled related protein 1)
- SLC27A3 (solute carrier family 27 member 3)
- GNAT1 (G protein subunit alpha transducin 1)
- TAF6 (TATA-box binding protein associated factor 6)
- REEP4 (receptor accessory protein 4)
- NOX1 (NADPH oxidase 1)
- EDA2R (ectodysplasin A2 receptor)
- CUL4B (cullin 4B)
- COPZ1 (coat protein complex I subunit zeta 1)
- NPAS2 (neuronal PAS domain protein 2)
- ITGB8 (integrin subunit beta 8)
- BNIP3 (BCL2 interacting protein 3)
- ANK2 (ankyrin 2)
- HMBS (hydroxymethylbilane synthase)
- WSB2 (WD repeat and SOCS box containing 2)

Down-regulated or lower (9):
- CASKIN2 (CASK interacting protein 2)
- NUDT7 (nudix hydrolase 7)
- MIF (macrophage migration inhibitory factor)
- ACTB (actin beta)
- CACTIN (cactin, spliceosome C complex subunit)
- ADGRE5 (adhesion G protein-coupled receptor E5)
- HNF4A (hepatocyte nuclear factor 4 alpha)
- CREBBP (CREB binding lysine acetyltransferase)
- CNOT6 (CCR4-NOT transcription complex subunit 6)
